# CA-42-YI34_0.01uM

Organism: Homo sapiens
Source: Harmonizome dataset NIBR DRUG-seq U2OS MoA Box Gene Expression Profiles
Set type: drug perturbation
Association: gene-drug perturbation associations by differential expression of gene following drug perturbation
Measurement: gene expression by RNA-seq

Dose=0.01uM, ZY63TG2Nhl, Deoxycytidine kinase-1 inhibitor;DCK gene inhibitor targeting DCK (Novartis, 24883191)

Increased expression (75):
- FKBP1A (FKBP prolyl isomerase 1A)
- CDC20 (cell division cycle 20)
- TUBB (tubulin beta class I)
- RRP9 (ribosomal RNA processing 9, U3 small nucleolar RNA binding protein)
- ARF1 (ARF GTPase 1)
- GAPDH (glyceraldehyde-3-phosphate dehydrogenase)
- OAZ1 (ornithine decarboxylase antizyme 1)
- IMPDH2 (inosine monophosphate dehydrogenase 2)
- MAPK12 (mitogen-activated protein kinase 12)
- RNPEP (arginyl aminopeptidase)
- CPNE1 (copine 1)
- PKIG (cAMP-dependent protein kinase inhibitor gamma)
- UCK2 (uridine-cytidine kinase 2)
- SNRPB (small nuclear ribonucleoprotein polypeptides B and B1)
- KRT17 (keratin 17)
- ATOX1 (antioxidant 1 copper chaperone)
- CENPM (centromere protein M)
- TINAGL1 (tubulointerstitial nephritis antigen like 1)
- PFN1 (profilin 1)
- PEF1 (penta-EF-hand domain containing 1)
- TIMP1 (TIMP metallopeptidase inhibitor 1)
- MCM6 (minichromosome maintenance complex component 6)
- C12orf57 (chromosome 12 open reading frame 57)
- LSM7 (LSM7 homolog, U6 small nuclear RNA and mRNA degradation associated)
- NUCB1 (nucleobindin 1)
- PRPF38B (pre-mRNA processing factor 38B)
- COA8 (cytochrome c oxidase assembly factor 8)
- LMNA (lamin A/C)
- CSNK2B (casein kinase 2 beta)
- LBHD1 (LBH domain containing 1)
- FXYD6-FXYD2 (FXYD6-FXYD2 readthrough)
- EIF5AL1 (eukaryotic translation initiation factor 5A like 1)
- KRT80 (keratin 80)
- MYL6 (myosin light chain 6)
- NDOR1 (NADPH dependent diflavin oxidoreductase 1)
- SELENOM (selenoprotein M)
- PPDPF (pancreatic progenitor cell differentiation and proliferation factor)
- BCAR1 (BCAR1 scaffold protein, Cas family member)
- RTL8A (retrotransposon Gag like 8A)
- TMEM205 (transmembrane protein 205)
- RPS5 (ribosomal protein S5)
- ACTN4 (actinin alpha 4)
- TRAP1 (TNF receptor associated protein 1)
- NAA10 (N-alpha-acetyltransferase 10, NatA catalytic subunit)
- NDUFA11 (NADH:ubiquinone oxidoreductase subunit A11)
- LGALS1 (galectin 1)
- YIF1A (Yip1 interacting factor homolog A, membrane trafficking protein)
- ROMO1 (reactive oxygen species modulator 1)
- SMIM29 (small integral membrane protein 29)
- RPL37A (ribosomal protein L37a)
- MRPL24 (mitochondrial ribosomal protein L24)
- MFAP2 (microfibril associated protein 2)
- LPCAT4 (lysophosphatidylcholine acyltransferase 4)
- SMARCC2 (SWI/SNF related BAF chromatin remodeling complex subunit C2)
- PEX39 (peroxisomal biogenesis factor 39)
- CRTAP (cartilage associated protein)
- APLP1 (amyloid beta precursor like protein 1)
- LIN37 (lin-37 DREAM MuvB core complex component)
- ACRBP (acrosin binding protein)
- VPS28 (VPS28 subunit of ESCRT-I)
- AURKAIP1 (aurora kinase A interacting protein 1)
- RPL15 (ribosomal protein L15)
- PDZD2 (PDZ domain containing 2)
- NIPAL1 (NIPA like domain containing 1)
- BCL7C (BAF chromatin remodeling complex subunit BCL7C)
- AURKC (aurora kinase C)
- ZNRD2 (zinc ribbon domain containing 2)
- UBE2L3 (ubiquitin conjugating enzyme E2 L3)
- SERP1 (stress associated endoplasmic reticulum protein 1)
- SAP30BP (SAP30 binding protein)
- COPE (coat protein complex I subunit epsilon)
- TIMM8B (translocase of inner mitochondrial membrane 8 homolog B)
- TBCB (tubulin folding cofactor B)
- UBE2C (ubiquitin conjugating enzyme E2 C)
- RPL28 (ribosomal protein L28)

Decreased expression (186):
TMA7, EEF1D, COX7A2, RPL4, GNPTAB, TACC3, SUMO2, COX5A, COG5, COA4, LAMTOR5, RPL34, RPS12, HNRNPD, CALM2, TRIM44, NPEPPS, SLBP, VMA22, RPL36, PRAME, DYNLL1, MAGEA3, FDPS, KCMF1,
SPATS2L, PCLAF, MRFAP1, CD46, SRSF3, ENDOG, RPS20, RPS8, CLPTM1L, HLA-B, TPT1, CAMK2N1, RAB32, SNRPC, TTF2, RPS27A, IER3IP1, RPL23, STMN1, PXMP2, SAP18, UBE2E3, MRPS35, ACSS2, DEF8,
RPS17, HNRNPAB, ACTG1, METAP1, UQCRH, RPL39L, BAK1, C8orf58, C1QBP, KIF2A, RPL9, RPS4X, JPT1, SS18L2, OXSR1, RPL30, RPL27A, PROCR, TPM1, CDC27, RAN, GPN1, RPS23, XPO1, ARPC1A,
SELENOS, COX6C, PEPD, MRPL20, PSMG2, COPS9, PLEK2, COPRS, COMMD6, RPL3, RPL12, TRMT61A, ACSF3, EIF4G2, TFDP1, RPS7, PHLDB2, RPAIN, ZFYVE26, MELK, SURF4, CCT2, LPIN2, MRPS16, EIF1,
MORF4L1, ELAVL1, DPM1, KRT10, XAGE1A, WDR26, RPL37, PSMB5, LPAR4, HDGFL3, PODXL, SRSF2, STAB1, TIPRL, SDF2, RPLP1, PNPT1, NDUFA1, TFPT, SPPL2A, CDC42, ACTL6A, PDPN, UMAD1, TRIP13,
ATP5PB, PRKRA, POTEF, COMMD1, DNAJA2, BTN3A3, HOXC10, MAK16, C1orf122, S100PBP, SND1, RAP1B, POP7, TCEAL2, NADK, SFPQ, CENPW, TLCD4, RPS14, CCT5, ANP32B, DHRS2, SLC25A13, AHCY, TSEN34,
SLC5A6, GNAS, METTL23, PEBP1, TUBA1B, CLTC, PUF60, BORCS7, RPS26, NIN, JPT2, EPDR1, ZNF771, NFKBIA, RPL26, MRPS7, MED10, CUTA, HENMT1, TATDN2, DNAJC5, NME1-NME2, ZSCAN2, TRMT112, CCT6A,
SRP14, MOB3B, FBXO9, NDUFV2, ATP9A, HINT1, DEGS1, TANC2, BRD7, HNRNPA2B1, HYLS1

Link: https://pubchem.ncbi.nlm.nih.gov/compound/24883191
